Organism: Homo sapiens
Source: Harmonizome dataset Tahoe Therapeutics Tahoe 100M Perturbation Atlas
Set type: drug perturbation
Association: gene-drug perturbation associations by differential expression of gene following drug perturbation
Measurement: gene expression by RNA-seq

Increased expression (100):
- VCL (vinculin)
- FMN1 (formin 1)
- PRKCA (protein kinase C alpha)
- HSP90AB1 (heat shock protein 90 alpha family class B member 1)
- NRG1 (neuregulin 1)
- EXT1 (exostosin glycosyltransferase 1)
- LSAMP (limbic system associated membrane protein)
- PTPRD (protein tyrosine phosphatase receptor type D)
- ZSWIM6 (zinc finger SWIM-type containing 6)
- MSI2 (musashi RNA binding protein 2)
- HSP90AA1 (heat shock protein 90 alpha family class A member 1)
- LRFN5 (leucine rich repeat and fibronectin type III domain containing 5)
- SLIT2 (slit guidance ligand 2)
- FNDC3B (fibronectin type III domain containing 3B)
- DST (dystonin)
- TLE4 (TLE family member 4, transcriptional corepressor)
- PTPRK (protein tyrosine phosphatase receptor type K)
- LINGO2 (leucine rich repeat and Ig domain containing 2)
- NALF1 (NALCN channel auxiliary factor 1)
- AUTS2 (activator of transcription and developmental regulator AUTS2)
- FERMT2 (FERM domain containing kindlin 2)
- VMP1 (vacuole membrane protein 1)
- HNRNPU (heterogeneous nuclear ribonucleoprotein U)
- HNRNPC (heterogeneous nuclear ribonucleoprotein C)
- INTS6 (integrator complex subunit 6)
- THSD4 (thrombospondin type 1 domain containing 4)
- GREM2 (gremlin 2, DAN family BMP antagonist)
- NPM1 (nucleophosmin 1)
- FAM107B (family with sequence similarity 107 member B)
- PDE3A (phosphodiesterase 3A)
- ZNF804A (zinc finger protein 804A)
- SLITRK6 (SLIT and NTRK like family member 6)
- PLCB1 (phospholipase C beta 1)
- TNFRSF19 (TNF receptor superfamily member 19)
- LIMA1 (LIM domain and actin binding 1)
- ASH1L (ASH1 like histone lysine methyltransferase)
- MED13 (mediator complex subunit 13)
- NFAT5 (nuclear factor of activated T cells 5)
- ENAH (ENAH actin regulator)
- TIMP3 (TIMP metallopeptidase inhibitor 3)
- TCF12 (transcription factor 12)
- GLCCI1 (glucocorticoid induced 1)
- TPM4 (tropomyosin 4)
- SP100 (SP100 nuclear body protein)
- DGKH (diacylglycerol kinase eta)
- TPST1 (tyrosylprotein sulfotransferase 1)
- GPBP1 (GC-rich promoter binding protein 1)
- ASCC3 (activating signal cointegrator 1 complex subunit 3)
- RNF213 (ring finger protein 213)
- MAN1A1 (mannosidase alpha class 1A member 1)
- HIVEP2 (HIVEP zinc finger 2)
- NPAS2 (neuronal PAS domain protein 2)
- RBMS3 (RNA binding motif single stranded interacting protein 3)
- MYO1E (myosin IE)
- SMYD3 (SET and MYND domain containing 3)
- CRH (corticotropin releasing hormone)
- HSP90B1 (heat shock protein 90 beta family member 1)
- MYH9 (myosin heavy chain 9)
- PDLIM5 (PDZ and LIM domain 5)
- LPP (LIM domain containing preferred translocation partner in lipoma)
- SMURF2 (SMAD specific E3 ubiquitin protein ligase 2)
- RAD51B (RAD51 paralog B)
- ARIH1 (ariadne RBR E3 ubiquitin protein ligase 1)
- FNDC3A (fibronectin type III domain containing 3A)
- ZC3H11A (zinc finger CCCH-type containing 11A)
- DKK2 (dickkopf Wnt signaling pathway inhibitor 2)
- STK38L (serine/threonine kinase 38 like)
- TPM1 (tropomyosin 1)
- MRTFA (myocardin related transcription factor A)
- UNC5C (unc-5 netrin receptor C)
- WAC (WW domain containing adaptor with coiled-coil)
- ROBO2 (roundabout guidance receptor 2)
- DYRK1A (dual specificity tyrosine phosphorylation regulated kinase 1A)
- PCDH15 (protocadherin related 15)
- HNRNPA2B1 (heterogeneous nuclear ribonucleoprotein A2/B1)
- SYT1 (synaptotagmin 1)
- DYNC1H1 (dynein cytoplasmic 1 heavy chain 1)
- HSPD1 (heat shock protein family D (Hsp60) member 1)
- CADM2 (cell adhesion molecule 2)
- TAS2R14 (taste 2 receptor member 14)
- B3GALT1 (beta-1,3-galactosyltransferase 1)
- TAF1D (TATA-box binding protein associated factor, RNA polymerase I subunit D)
- RIGI (RNA sensor RIG-I)
- FRMD5 (FERM domain containing 5)
- REV3L (REV3 like, DNA directed polymerase zeta catalytic subunit)
- SCFD1 (sec1 family domain containing 1)
- KLHL13 (kelch like family member 13)
- PSD3 (pleckstrin and Sec7 domain containing 3)
- ST6GALNAC3 (ST6 N-acetylgalactosaminide alpha-2,6-sialyltransferase 3)
- STXBP4 (syntaxin binding protein 4)
- DACH2 (dachshund family transcription factor 2)
- CPED1 (cadherin like and PC-esterase domain containing 1)
- ACTR3 (actin related protein 3)
- SOS1 (SOS Ras/Rac guanine nucleotide exchange factor 1)
- COL4A5 (collagen type IV alpha 5 chain)
- UBR5 (ubiquitin protein ligase E3 component n-recognin 5)
- RALYL (RALY RNA binding protein like)
- ASPH (aspartate beta-hydroxylase)
- PARP14 (poly(ADP-ribose) polymerase family member 14)
- RABGAP1L (RAB GTPase activating protein 1 like)

Decreased expression (100):
IGF2, GAPDH, DDX1, VIM, PABPC1, RPS6, RPLP1, NDRG1, RPL35A, COL1A1, TMSB10, RPL38, RPL19, PTMA, ACTG1, B2M, PKM, TBX2, GATA3, RPS23, NME2, HAND2, RPL32, PHOX2B, WDR45B,
RPS15, S100A6, STC1, RUNX1, DCAF7, SMAD3, ZFP36L1, CD55, RPS19, LGALS3BP, RPS29, RBPJ, FTL, NUCKS1, S100A9, RPLP0, NAMPT, GNAS, RPL37A, RPL13A, IER3, TOP2A, RPS5, KLHL24, MEF2D,
RPS14, IGFBP4, HMGA1, FNBP1, EIF4A1, RPL15, RPS21, FOXO3, RPLP2, RPL28, TOMM20, FTH1, HAS2, LMNA, ZNFX1, NCOR2, SCAF11, EGR1, ATP5F1B, DEK, NFKBIZ, PRR11, PRKRIP1, PFN1, RPS10,
RPL34, TFDP2, FBXL20, RPL11, WSB1, TAPBP, GCC2, RPS11, RPL36, NFIX, SLC16A3, RBM20, GOSR1, TP53, TNRC6B, RPL8, MDK, MT2A, SCLT1, RARA, HIF1A, MYCN, MXI1, COL6A1, MARCKS

Set: venetoclax_CHP-212
venetoclax perturbation in CHP-212 cell line (Tahoe Therapeutics)
